# E2F3 KD MOUSE GSE24594 CREEDSID GENE 475

Organism: Mus musculus
Source: Enrichr library TF Perturbations Followed by Expression
Set type: genes differentially expressed after knockdown, knockout, mutation or overexpression of the named gene
Resource: http://www.ncbi.nlm.nih.gov/geo/

Up-regulated or higher (258):
Acta1, Actg1, Actr2, Ahnak, Akr1a1, Aldoa, Alyref, Amy1, Anapc5, Anln, Anp32b, Anxa1, Anxa3, Apoe, Areg, Asns, Atp1a1, Atp5f1b, Atp5pb, Atp5po, Basp1, Birc5, Bpifa2, Btg1, Capns1,
Capza1, Capza2, Casp3, Cav1, Cav2, Ccdc6, Ccn2, Ccnd1, Cct5, Cd14, Cd44, Cdc20, Cdt1, Cks1b, Clca2, Cldn3, Cldn4, Cnih4, Col1a1, Col1a2, Col2a1, Col3a1, Col4a5, Cox6c, Cp,
Crabp2, Crip1, Crip2, Crlf1, Csde1, Ctsh, Cxcl1, Cxcl9, Cyrib, Dazap2, Dcaf13, Ddx20, Derl3, Dmkn, Dnase1, Dsp, Ebag9, Ecm1, Edem3, Eef1a1, Eef1b2, Lbp, Eif3f, Eif4g2, Eif5,
Emp1, Ero1a, Errfi1, Esrp1, F13a1, F3, Fads1, Fam107b, Fcgbp, Fn1, Fos, Fxyd3, Gbp2, Gde1, Gdpd3, Gja1, Glycam1, Gpx4, Gsn, H19, H3f3b, Hmgn1, Hsd3b7, Hspb1, Hspd1,
Ier3, Igfbp2, Ighg1, Iqgap1, Isyna1, Itm2b, Jchain, Jpt1, Krt18, Krt19, Krt27, Krt8, Kxd1, Lamc2, Lcn2, Ldha, Lpo, Lsm8, Ltf, Manf, Mcm4, Mcm6, Mcm7, Mdh2, Mdk,
Met, Mif, Mki67, Mknk2, Morc4, Mrps6, Pip, Msn, MT2A, Myadm, Myh1, Myh4, Nap1l1, Ndrg1, Ndufb9, Nfkbia, Myc, Nras, Nudt4, Oat, Oaz1, Ogfrl1, P4hb, Pabpc1, Padi3,
Paics, Parl, Pdk4, Pfn1, Pgk1, Phc2, Pkm, Plet1, Plp2, Pls3, Pnpla8, Ppia, Prdx6, Prmt1, Prtn3, Psmb3, Psmb4, Psmd14, Psmd2, Psme4, Pttg1, Rad21, Ranbp1, Rap1a, Rasgrf1,
Rb1, Rbm3, Rell1, Retreg1, Rhoc, Rpl23a, Rpl36al, Rpl36a, Rpl7, Rpl7a, Rplp0, Rplp1, Rps15a, Rps2, Rps29, Rtn4, S100a10, S100a14, S100a16, S100a6, S100a8, Saa1, Saa2, Saraf, Sat1, Sec11c,
Selenop, Septin9, Serinc3, Serpine1, Sfmbt2, Slc15a2, Slc16a1, Slc20a1, Slc25a3, Slc25a5, Slc2a1, Slc38a2, Slc4a7, Slc60a1, Smim14, Snrpe, Snx17, Sparc, Srsf5, St7, Sub1, Syne4, Tagln2, Tbrg1, Tceal8,
Tchh, Tes, Tgfb3, Thbs1, Timp1, Tmbim6, Tmed2, Tmed3, Tmem176a, Tmem176b, Tmem223, Tmsb4x, Tnc, Tnnc2, Tpt1, Tram1, Trim33, Tsc22d1, Tslp, Tspan13, Tuba1a, Tuba4a, Txndc12, Uba2, Ubald2,
Ubc, Ubr5, Vcp, Vdac1, Wdr77, Wfdc12, Wfdc2

Down-regulated or lower (263):
Chchd10, Thrsp, Echs1, Ms4a7, Ccng1, Mrpl32, Cdh11, Ube2e1, Psmg2, Nedd4, Ctps1, Mmp13, Pgd, Abcg2, Klk7, Fkbp4, Suclg2, Ssbp1, Krt14, Eef1g, Hibadh, Hexb, Gpnmb, Cct7, Il17b,
Cycs, Nr4a1, Acsl1, Atp5f1e, Mgst1, Plin3, Ctsz, Tspan12, Actn4, Serbp1, Gpx3, Mmp12, Tspan3, Uqcrh, Ndufb5, Naca, Ctsl, Xbp1, Col6a3, Plekhb1, Ndufc1, Snrpb, Foxa1, Tesc, Rps17,
Fabp3, Cd68, Mucl1, Nrep, Dynll1, Hnrnpc, Pygl, Ammecr1l, CSN1S2BP, Homer2, Cpd, Dbi, Ptcd3, Klk1, Cidea, Akt1, Acsl5, Rps10, Rps3, Rpl22l1, Eid1, Pla2g7, Aqp5, Lalba, Aldoc, Akap12,
Rpl39, Snrnp27, Id2, Tma7, Ldhb, Ndufa3, Skp1, Lpl, Ppid, Ceacam1, Ndufc2, Cst6, Reep6, Rps11, Trim25, Aup1, Gsto1, U2af1, Emg1, Phb2, Ctsb, Cald1, Rbm7, Psma2, Cd74,
Mybbp1a, Laptm4a, Tmem165, Tfrc, M6pr, Golga7, Uqcrfs1, Duoxa1, Ccne2, Bid, Mpc1, Actb, Morf4l2, Rpia, Nop10, Pcna, Hk2, Eif4a2, Chchd4, Ap3s1, Socs2, Cfd, Rheb, Cd81, Etfrf1,
Irx1, Siva1, Coxfa4, Top1, Creg1, Abhd5, Atp5mc1, Ndufa8, Tomm5, Ppib, Trps1, Il5, Ctsc, Acat1, Shf, Calm1, Eif4b, Rpl10a, Snrpg, G0s2, Bnip3, Emc3, Etnk1, Ndufa2, Tbca,
Rpn1, Uqcrc2, Ndufv2, Igfbp3, Atp5mf, Slc29a1, Brk1, Ly6d, Fam3c, Ptprf, Ndufa6, Csn3, Acp5, Emid1, Timcc, Tax1bp1, Myl6, Dgkz, Snx1, Pno1, Cdc16, Idh3b, Sptan1, Itm2c, Ndufa13,
Irs1, Cmas, Ddit4, Mrpl39, Krt6b, Mpc2, Tkt, Ndufa9, Rpl13, Jagn1, OPRPN, Mogs, Nop2, Atp6v1g1, Ciao2a, Apoc1, Srsf1, Hspe1, Tmem47, Rps8, Kras, Klk6, Phb1, Rangrf, Rpl36,
Emb, Muc15, Atp6v1b1, Rps15, Vdac2, Ifitm3, Psap, Mrto4, Skap2, Cul1, Thbs2, Cox4i1, Sftpd, Tpi1, Pcbp1, Igfbp5, Ndufb4, Fau, Rhoj, Etv1, Tab2, Csn1s1, Stac2, Atp6v1c2, Atp5f1a,
Clint1, Snx5, Trim27, Fbln2, Scarb2, Gldc, Npm1, Eras, Fabp5, Rpl22, Cat, Mrps33, Cpxm1, Mgp, Fth1, Dock9, Gapdh, Spp1, CKMT1A, Ybx3, Ndufa5, Nme1, Arl5a, Snu13, Xist,
Tomm20, Rack1, Amd1, Gpx1, Krt6a, Snrpd2, Fasn, B2m, Pebp1, Cd36, Lilrb4a, Sparcl1

Study: GSE24594
